# fluticasone-4129

Organism: Homo sapiens
Source: Harmonizome dataset CMAP Signatures of Differentially Expressed Genes for Small Molecules
Set type: small molecule perturbation
Association: gene-small molecule associations by differential expression of gene following small molecule perturbation
Measurement: gene expression by microarray

Increased expression (100):
ADAMTS12, ADAP2, ADGRL1, ANXA2P1, ARAP1, ARHGEF17, ARHGEF28, ARRB1, ASAP3, ASCL1, ATAD3A, ATN1, BCL6, BNC2, BTBD8, BTNL3, CALCR, CASKIN2, CD1C, CDC42EP1, CDK14, CDO1, CHAC1, CLCN6, CLDN17,
COMT, CRAT, CTNNA1, CUL3, CYP4F12, DLK2, EFNB3, EGR1, ESRRA, FANCE, FBXO2, FLOT1, GEM, GLDC, GNA15, GPR137, HSPG2, IGHG1, INHA, ITGB5, KLF9, LMTK1, LRRC40, MAFB, MAG,
MALL, MAP4K2, MTCL2, MUC1, MYL4, NBL1, NOL10, NPC1, NR4A2, NRP1, OPCML, OSBPL2, PAM, PER1, PKNOX2, PLAC4, PLXNB3, PPIL2, PQBP1, PRSS22, PSCA, PTPRCAP, RANBP3, RECQL5, RPS4Y1,
RRBP1, S100A13, SEMA4G, SERHL2, SH3TC1, SIPA1L3, SLC27A6, SLC48A1, SREBF2, SRRM2, SSX3, ST3GAL4, STS, TASL, TBR1, TFAP2A, TFG, TNFRSF25, TRIM3, TSC22D4, WNK1, ZNF528, ZNF589, ZNF609, ZNF639

Decreased expression (99):
- ELOA2 (elongin A2)
- NDUFAF5 (NADH:ubiquinone oxidoreductase complex assembly factor 5)
- ZNF750 (zinc finger protein 750)
- CPA4 (carboxypeptidase A4)
- BMP15 (bone morphogenetic protein 15)
- AMH (anti-Mullerian hormone)
- CHST1 (carbohydrate sulfotransferase 1)
- GRIP2 (glutamate receptor interacting protein 2)
- HSPB6 (heat shock protein family B (small) member 6)
- SLC26A6 (solute carrier family 26 member 6)
- PDPR (pyruvate dehydrogenase phosphatase regulatory subunit)
- FRMD1 (FERM domain containing 1)
- TAS2R10 (taste 2 receptor member 10)
- EIF2S3 (eukaryotic translation initiation factor 2 subunit gamma)
- KRT31 (keratin 31)
- BAGE (B melanoma antigen)
- MTA2 (metastasis associated 1 family member 2)
- MACF1 (microtubule actin crosslinking factor 1)
- PRR14L (proline rich 14 like)
- OCA2 (OCA2 melanosomal transmembrane protein)
- NPY6RP (neuropeptide Y receptor Y6, pseudogene)
- FLJ21369
- ASIC3 (acid sensing ion channel subunit 3)
- BMP4 (bone morphogenetic protein 4)
- GPATCH2L (G-patch domain containing 2 like)
- INO80D (INO80 complex subunit D)
- NPR3 (natriuretic peptide receptor 3)
- ERCC2 (ERCC excision repair 2, TFIIH core complex helicase subunit)
- CEL (carboxyl ester lipase)
- DNMT3A (DNA methyltransferase 3 alpha)
- SCN10A (sodium voltage-gated channel alpha subunit 10)
- UCN (urocortin)
- R3HCC1L (R3H domain and coiled-coil containing 1 like)
- PARD6B (par-6 family cell polarity regulator beta)
- IPO8 (importin 8)
- RAB30 (RAB30, member RAS oncogene family)
- RTL10 (retrotransposon Gag like 10)
- HOXC8 (homeobox C8)
- DENND5B (DENN domain containing 5B)
- RASSF8 (Ras association domain family member 8)
- CYP4F11 (cytochrome P450 family 4 subfamily F member 11)
- DPF3 (double PHD fingers 3)
- KIT (KIT proto-oncogene, receptor tyrosine kinase)
- RCAN3 (regulator of calcineurin 3)
- PRKAB2 (protein kinase AMP-activated non-catalytic subunit beta 2)
- ARHGEF26 (Rho guanine nucleotide exchange factor 26)
- RNF19A (ring finger protein 19A, RBR E3 ubiquitin protein ligase)
- H2BC15 (H2B clustered histone 15)
- SP1 (Sp1 transcription factor)
- A2M (alpha-2-macroglobulin)
- ZNF423 (zinc finger protein 423)
- ZNF586 (zinc finger protein 586)
- EPB41L5 (erythrocyte membrane protein band 4.1 like 5)
- SCGB2A2 (secretoglobin family 2A member 2)
- TRPV6 (transient receptor potential cation channel subfamily V member 6)
- RNF122 (ring finger protein 122)
- GTF2A1 (general transcription factor IIA subunit 1)
- CTAGE1 (cutaneous T cell lymphoma-associated antigen 1)
- HSPA2 (heat shock protein family A (Hsp70) member 2)
- MST1 (macrophage stimulating 1)
- ECM1 (extracellular matrix protein 1)
- PDE8B (phosphodiesterase 8B)
- ANKRD2 (ankyrin repeat domain 2)
- CLSPN (claspin)
- OASL (2'-5'-oligoadenylate synthetase like)
- CFAP45 (cilia and flagella associated protein 45)
- CHM (CHM Rab escort protein)
- ZNF747 (zinc finger protein 747)
- NOTCH4 (notch receptor 4)
- H1-3 (H1.3 linker histone, cluster member)
- CYP26A1 (cytochrome P450 family 26 subfamily A member 1)
- CENPO (centromere protein O)
- EPX (eosinophil peroxidase)
- SPRR1B (small proline rich protein 1B)
- IBSP (integrin binding sialoprotein)
- DYRK3 (dual specificity tyrosine phosphorylation regulated kinase 3)
- PLPPR1 (phospholipid phosphatase related 1)
- BRINP2 (BMP/retinoic acid inducible neural specific 2)
- LATS1 (large tumor suppressor kinase 1)
- KRT83 (keratin 83)
- HMOX1 (heme oxygenase 1)
- LTC4S (leukotriene C4 synthase)
- FGL1 (fibrinogen like 1)
- FZD10 (frizzled class receptor 10)
- PLCD1 (phospholipase C delta 1)
- MATK (megakaryocyte-associated tyrosine kinase)
- THBS3 (thrombospondin 3)
- HTR1E (5-hydroxytryptamine receptor 1E)
- HS3ST2 (heparan sulfate-glucosamine 3-sulfotransferase 2)
- ERN2 (endoplasmic reticulum to nucleus signaling 2)
- VPS33A (VPS33A core subunit of CORVET and HOPS complexes)
- SCG2 (secretogranin II)
- RPL13P5 (ribosomal protein L13 pseudogene 5)
- LRRC37A3 (leucine rich repeat containing 37 member A3)
- TRIM25 (tripartite motif containing 25)
- PLEKHF1 (pleckstrin homology and FYVE domain containing 1)
- DUSP13B (dual specificity phosphatase 13B)
- BLNK (B cell linker)
- RFXAP (regulatory factor X associated protein)
